AM-251
Homo sapiens, Enrichr library LINCS L1000 Chem Pert Consensus Sigs

Set type: genes differentially expressed after treatment with a drug or compound
Resource: https://maayanlab.cloud/sigcom-lincs/#/Download

Up-regulated or higher (250):
ABAT, ABCC5, ACLY, ACTN1, ADGRE5, ADPRM, AEBP1, AGR2, AKAP7, ALCAM, ALDH1A1, ALDH1A2, ALDH1A3, ALDH5A1, AMACR, ANXA5, APLP2, AQP1, ARHGEF40, ARL4A, ASNS, ATXN7L3B, AZGP1, BAG2, BEX1,
BIK, BIRC3, C1R, C1S, C2CD5, CALML4, CAPN2, CCL19, CCL5, CCN1, CCN2, CCR7, CD27, CD93, CD99, CDH1, CDK5RAP3, CEACAM5, CETN2, CFD, CHN2, CHRDL1, CKB, CLDND1, CMAS,
CNN1, COCH, COL14A1, COL15A1, COL18A1, COL6A2, CRELD2, CRISPLD2, CSRP1, CST3, CTH, CXCL1, CXCL12, CXCL2, CXCL3, CXCL8, CYP1B1, CYP51A1, DCN, DDIT4, DENND4C, DES, DHCR7, DIAPH2, DLG5,
DMAC2L, DMTF1, DPYSL2, DPYSL3, DSG1, DST, EAPP, ECHDC2, ECM2, ECPAS, EGR3, ENO2, EPHX2, ESR1, F2R, FADS1, FAM111A, FAXDC2, FBLN1, FHL1, FKBP11, FKBP9, FLNA, FNBP1, GALNT12,
GAS6, GCH1, GDF15, GLG1, GNAI1, GNG11, GOLGA8A, GOLM1, GRB10, GREM1, GRN, GSTA4, GZMA, HERPUD1, HLA-B, HMG20B, HMGCS1, HSP90B1, HTR2B, IFI27, IFI44L, IGF1, IGFBP2, IGFBP6, IKZF1,
IL6, IRS2, ISG15, ITK, IVD, JAG1, KBTBD11, KCND3, KCTD3, KIAA0753, KLF4, KLF9, KRT1, KRT15, LAMP1, LCK, LEF1, LMOD1, LSM5, LSM8, LTB, LTBP1, LTBP3, LY6D, MAFB,
MAN2B2, MAOA, MARCKS, MATN2, MCOLN1, ME3, MFAP5, MFHAS1, MPDZ, MUC5B, MYH11, NAXD, NBPF10, NELL2, NFATC3, NIPSNAP1, NOTCH2, NOTCH3, NPIPA1, NSDHL, OLFM4, P4HTM, PALLD, PCCA, PCGF2,
PCMTD2, PCP4, PCSK5, PDIA3, PHGDH, PIK3IP1, PITPNC1, PLAT, PLAU, PLN, PLPP1, PLSCR4, PNMA1, PSAP, PSAT1, RALGAPA1, RAMP1, RASA4, RASGRP1, RCN1, REG3A, RELB, RGS5, RHOC, RORA,
RPS4Y1, RTN1, S100A10, SC5D, SCG2, SEL1L, SELE, SELENBP1, SERPINA1, SERPINB3, SERPINB4, SERPINF1, SFN, SIAH2, SIDT2, SLC7A5, SLCO1B3, SORBS1, SORD, SPARC, SPON2, SPOP, SQLE, SRC, SUCLG2,
SULF1, SULT1A1, TCF7, TCN1, TCTA, TFF1, TFF3, TGFBR3, THBS4, TIMP3, TM7SF2, TMEM135, TMEM176B, TMEM47, TNFAIP2, TOM1L1, TOX3, TPBG, TRPM4, TUBB2A, VEGFA, VWF, WDR45, XPO7, ZEB2

Down-regulated or lower (245):
KIF20A, HTRA1, CP, IPO13, ZIC1, DLX2, PXMP2, SNX5, RND3, SLC20A1, CYTL1, S100A8, GPX3, MLLT3, RIMS2, SRGN, ADAM19, CUX1, CYBRD1, CHI3L1, CD22, TSPAN5, KLK5, IDH3B, SLC27A6,
CA2, TMEM165, PROM1, MKKS, SUV39H1, KCNK12, MGAM, RIC8A, PGBD5, GPN1, MDH1, ADIRF, SPHK1, ADM, LDHA, TYMS, BEX4, WWC1, CRYAB, PRPF4, FASTKD1, PIP, MAP1A, LIMCH1, SNRPB,
S100A9, CEACAM8, NRIP3, CLEC5A, PCNA, STYXL1, MCM6, UGP2, NDUFB3, SLPI, FOLR1, EN1, ARF3, TRIP13, BTG3, PPARG, BCL7A, RAB5IF, CKS2, TRIM28, FCN3, FXYD5, AMIGO2, PLAAT3, KRT5,
MET, WASF1, TASOR2, LTF, TALDO1, SERBP1, KCTD14, SST, NEDD9, CASP10, TDP2, HK2, DNTT, RRAGD, NVL, WIF1, PSMD2, SPRED2, SCGB1D2, GALNT14, TRIB1, NXN, KRT7, HSD17B2, LAMP5,
SLC26A2, FAIM, REXO2, ZBED2, MMP7, GAL, HP, SLN, PRKAR2B, LRRC17, MGLL, TCP1, FAM107A, CHST2, ENTPD3, PFKP, AUTS2, P3H2, TIMM22, SIX1, CYP4B1, SUPV3L1, TUBB4B, AGAP1, NXT1,
SNRPG, SNX3, CA12, DNAJA3, VAMP8, ID3, CORO2B, ENPP1, CLU, POLR2I, DPP4, P4HA1, PKM, COBLL1, CNPY3, UQCRFS1, ARHGEF28, HOXC10, PGK1, KAZN, PSCA, RFTN1, CRTAC1, NNMT, GPRC5A,
CAMP, MMADHC, MNAT1, KCNJ15, TFRC, DHRS2, LHFPL2, LIMS1, L1CAM, SHB, CCNB2, CISH, EDN1, ITGB6, TSPAN12, TXNDC9, DUSP11, RRS1, CD200, CDS2, GFOD1, TBCB, LPL, TM4SF1, CEACAM1,
CDC20, HAT1, MALL, SERPINA3, LRRC1, CD320, SCD5, SLC38A1, CAV1, MRPL17, ORM1, ADGRG2, ADIPOR2, KRT17, TRA2B, STAP1, RCN2, FST, GJA1, TMEM147, REEP1, PDGFRA, PPP1R3C, RNASE1, TUBA4A,
AURKB, KDELR3, CYREN, PVALB, RNF24, FJX1, KIF18B, ANKRD27, CCND3, PAX6, SNAI2, RBM42, GNAS, UPK1B, LY6E, FSD1, PLEKHM1, ST3GAL5, BACE2, PAPSS2, PDLIM1, ATG101, IGLL1, ANXA4, CD40,
ID1, SCGB2A1, GGT1, MBOAT7, GPI, VTCN1, HBD, CDKN2C, COL2A1, GINS1, ELANE, KRT23, EFHD1, DLGAP5, AKR1B1, ZNF365, ARHGDIB, BPI, UGDH, CLTB
